Organism: Homo sapiens
Source: Enrichr library LINCS L1000 Chem Pert
Set type: genes differentially expressed after treatment with a drug or compound
Resource: https://clue.io/

Up-regulated or higher (81):
- CGREF1 (cell growth regulator with EF-hand domain 1)
- H2BC21 (H2B clustered histone 21)
- TDRD3 (tudor domain containing 3)
- ACOX3 (acyl-CoA oxidase 3, pristanoyl)
- C6orf62 (chromosome 6 open reading frame 62)
- CH25H (cholesterol 25-hydroxylase)
- TCP11L1 (t-complex 11 like 1)
- IL16 (interleukin 16)
- CCNA2 (cyclin A2)
- FLJ42627 (uncharacterized LOC645644)
- ACKR4 (atypical chemokine receptor 4)
- ALDOA (aldolase, fructose-bisphosphate A)
- LHX2 (LIM homeobox 2)
- ELAVL4 (ELAV like RNA binding protein 4)
- DENR (density regulated re-initiation and release factor)
- ALDH9A1 (aldehyde dehydrogenase 9 family member A1)
- CRAT (carnitine O-acetyltransferase)
- ADRA1A (adrenoceptor alpha 1A)
- ATOX1 (antioxidant 1 copper chaperone)
- BAX (BCL2 associated X, apoptosis regulator)
- ANKRA2 (ankyrin repeat family A member 2)
- DKFZP434A062 (uncharacterized LOC26102)
- KCNQ1 (potassium voltage-gated channel subfamily Q member 1)
- FOXN3 (forkhead box N3)
- ANXA2P1 (annexin A2 pseudogene 1)
- NOL7 (nucleolar protein 7)
- FZD9 (frizzled class receptor 9)
- MAN2B1 (mannosidase alpha class 2B member 1)
- COPS7B (COP9 signalosome subunit 7B)
- AQP1 (aquaporin 1 (Colton blood group))
- CDC14B (cell division cycle 14B)
- AIRIM (AFG2 interacting ribosome maturation factor)
- ST3GAL6 (ST3 beta-galactoside alpha-2,3-sialyltransferase 6)
- CST6 (cystatin E/M)
- GOLGA1 (golgin A1)
- ELK1 (ETS transcription factor ELK1)
- DPT (dermatopontin)
- HLA-DRA (major histocompatibility complex, class II, DR alpha)
- ABCC3 (ATP binding cassette subfamily C member 3)
- ARRB2 (arrestin beta 2)
- DCAF15 (DDB1 and CUL4 associated factor 15)
- ANXA2P2 (annexin A2 pseudogene 2)
- NR2F6 (nuclear receptor subfamily 2 group F member 6)
- IGHM (immunoglobulin heavy constant mu)
- OGFRL1 (opioid growth factor receptor like 1)
- COLGALT2 (collagen beta(1-O)galactosyltransferase 2)
- RETREG2 (reticulophagy regulator family member 2)
- ITGB3 (integrin subunit beta 3)
- DNAH3 (dynein axonemal heavy chain 3)
- RNH1 (ribonuclease/angiogenin inhibitor 1)
- CLEC1B (C-type lectin domain family 1 member B)
- GNL3L (G protein nucleolar 3 like)
- MS4A12 (membrane spanning 4-domains A12)
- EID1 (EP300 interacting inhibitor of differentiation 1)
- PTPRC (protein tyrosine phosphatase receptor type C)
- IDUA (alpha-L-iduronidase)
- CCL18 (C-C motif chemokine ligand 18)
- RBM23 (RNA binding motif protein 23)
- BAIAP3 (BAI1 associated protein 3)
- BIRC2 (baculoviral IAP repeat containing 2)
- C14orf93 (chromosome 14 open reading frame 93)
- APMAP (adipocyte plasma membrane associated protein)
- ZSCAN32 (zinc finger and SCAN domain containing 32)
- BEX4 (brain expressed X-linked 4)
- KIAA0753 (KIAA0753)
- PHC1 (polyhomeotic homolog 1)
- CGA (glycoprotein hormones, alpha polypeptide)
- TEDC2 (tubulin epsilon and delta complex 2)
- NFKBIE (NFKB inhibitor epsilon)
- ITPR2 (inositol 1,4,5-trisphosphate receptor type 2)
- MLN (motilin)
- SNX6 (sorting nexin 6)
- L1CAM (L1 cell adhesion molecule)
- MLLT11 (MLLT11 transcription factor 7 cofactor)
- GTF2H3 (general transcription factor IIH subunit 3)
- PNLIPRP2 (pancreatic lipase related protein 2 (gene/pseudogene))
- ARHGAP35 (Rho GTPase activating protein 35)
- CD6 (CD6 molecule)
- TEAD3 (TEA domain transcription factor 3)
- ATP6V0A1 (ATPase H+ transporting V0 subunit a1)
- CYP2E1 (cytochrome P450 family 2 subfamily E member 1)

Down-regulated or lower (63):
- ABCC5 (ATP binding cassette subfamily C member 5)
- AHR (aryl hydrocarbon receptor)
- AIMP2 (aminoacyl tRNA synthetase complex interacting multifunctional protein 2)
- ALX3 (ALX homeobox 3)
- ARHGAP25 (Rho GTPase activating protein 25)
- ASCL2 (achaete-scute family bHLH transcription factor 2)
- ASCL3 (achaete-scute family bHLH transcription factor 3)
- ASGR1 (asialoglycoprotein receptor 1)
- ATG9A (autophagy related 9A)
- ATP5PO (ATP synthase peripheral stalk subunit OSCP)
- BLTP2 (bridge-like lipid transfer protein family member 2)
- BTD (biotinidase)
- C3 (complement C3)
- CACNA1I (calcium voltage-gated channel subunit alpha1 I)
- CALM1 (calmodulin 1)
- CALML4 (calmodulin like 4)
- CALML5 (calmodulin like 5)
- CALU (calumenin)
- CASP6 (caspase 6)
- CBS (cystathionine beta-synthase)
- CD40 (CD40 molecule)
- CDC14A (cell division cycle 14A)
- CDK10 (cyclin dependent kinase 10)
- CHP2 (calcineurin like EF-hand protein 2)
- CREB3L1 (cAMP responsive element binding protein 3 like 1)
- DEXI (Dexi homolog)
- DNAJC6 (DnaJ heat shock protein family (Hsp40) member C6)
- DPM2 (dolichyl-phosphate mannosyltransferase subunit 2, regulatory)
- DTL (denticleless E3 ubiquitin protein ligase adapter)
- FGF18 (fibroblast growth factor 18)
- FKBP4 (FKBP prolyl isomerase 4)
- GPAA1 (glycosylphosphatidylinositol anchor attachment 1)
- GUF1 (GTP binding elongation factor GUF1)
- HLF (HLF transcription factor, PAR bZIP family member)
- HMBS (hydroxymethylbilane synthase)
- HOXB8 (homeobox B8)
- HS3ST1 (heparan sulfate-glucosamine 3-sulfotransferase 1)
- IFNAR1 (interferon alpha and beta receptor subunit 1)
- IL15 (interleukin 15)
- ING1 (inhibitor of growth family member 1)
- ITCH (itchy E3 ubiquitin protein ligase)
- ITGB5 (integrin subunit beta 5)
- JPT2 (Jupiter microtubule associated homolog 2)
- KBTBD2 (kelch repeat and BTB domain containing 2)
- NOSIP (nitric oxide synthase interacting protein)
- PCM1 (pericentriolar material 1)
- PPP1R17 (protein phosphatase 1 regulatory subunit 17)
- PRSS23 (serine protease 23)
- PTGDR (prostaglandin D2 receptor)
- RB1 (RB transcriptional corepressor 1)
- RBPMS (RNA binding protein, mRNA processing factor)
- RFC2 (replication factor C subunit 2)
- RFX5 (regulatory factor X5)
- S100A13 (S100 calcium binding protein A13)
- SESN1 (sestrin 1)
- SGF29 (SAGA complex associated factor 29)
- SLC19A4P (solute carrier family 19 member 4, pseudogene)
- TBC1D9 (TBC1 domain family member 9)
- TIMM9 (translocase of inner mitochondrial membrane 9)
- TOP2A (DNA topoisomerase II alpha)
- TUBB6 (tubulin beta 6 class V)
- UBE3C (ubiquitin protein ligase E3C)
- URI1 (URI1 prefoldin like chaperone)

Gene list: CPC008 A549 6H-BRD-K79554012-10.0
